Organism: Homo sapiens
Source: CM4AI KOLF21J CRISPRi Gene Perturbation Atlas, Harmonizome

Up-regulated genes (232):
ELMOD1, TMA7B, SLC17A8, CEBPE, SLCO2B1, INTS10, AQP7, GOT1L1, DSC1, SLC28A2, KALRN, KCNRG, LAYN, CFAP184, CSTL1, TSPAN19, TAF11, FNDC11, STRA8, ACO2, GCSAML, DCAF12L2, CHRNA10, TBX21, TPTE,
NMUR1, RPEL1, GJC2, PIPOX, ETNPPL, OSTN, LAMTOR5, RBM20, NEK8, EPCIP, CDYL, CHCT1, UTS2, PRICKLE2, CHM, CARNS1, PLA2G2C, PROZ, SLC23A3, FAM153A, FGF18, GIMAP4, NT5C2, MAP1LC3C, CHRDL2,
MT1F, UPK3B, SCGB1A1, MAMLD1, STAC, BATF, TBX1, CFHR3, TFAP2A, RLBP1, SPZ1, OR2A1, CLEC2A, POU2AF1, GNA13, GJD2, FNDC5, TEX26, FGF10, ADGRA1, CMTR1, PDLIM1, AIFM3, ZNF436, SPATA31H1,
CD27, CFAP97D1, CRYAB, LEP, CXCL1, TAS2R19, LIPH, LHFPL7, SLC26A9, PDZD9, NPFF, ZNF816, SLC26A4, B3GNT7, RPIA, NMUR2, NOD2, G2E3, TRPM5, ZNF718, GPR142, SIRPB2, FAM209A, ALLC, TMPRSS4,
ALDH8A1, CCNB3, TNFSF9, ASCL2, ZAR1L, ZNF98, JCHAIN, FAM199X, SLC5A8, PAXIP1, TMEM176B, NOMO3, ZNF726, MEPE, WWC1, RHEX, OVCH1, NXPE3, ST3GAL3, MISP, ANKRD13D, PABPC1L2A, HMGB4, EXOC1L, IGFL4,
SELP, PRDM7, IRX1, DCDC2C, DCAKD, S100Z, DEPDC5, USP26, SLC16A8, NPIPB8, ARMC12, MAPK14, TTR, PRR11, VIM, CPLANE2, CIMIP4, AKR1D1, GBA3, OR52E4, AMER3, SERPINA6, ZNF705D, ITGB7, KCNH1,
CEACAM20, CLEC12A, OR2AT4, MYO1D, STING1, NOX3, C2CD4B, SLC22A11, GOLGA8H, A1CF, LOC124909439, CCDC200, APOBEC3H, OCSTAMP, CER1, SBK3, BTN3A2, C1QL2, PCDHGA7, GATA3, FOXA2, CSF3R, CCR9, AQP2, GTSF1,
CIDEA, CYP2E1, MFSD6L, FAM180A, SPATA31F1, RBM24, KCNF1, MAN2A2, GLOD5, TRIM26, CD96, TICAM1, OR2J2, CACNG2, ZNF598, SUN5, ZFP91, TREX2, HACL1, AGR2, KCNE2, ADAMTS17, ASIC5, TEX48, GLUD1,
PPP2R5E, STX8, CRX, NKX6-2, SLC35D3, SPATA16, ZAR1, NXPE4, ELAVL4, ANXA13, WDFY4, GATA5, OR10A6, PSKH2, TFCP2, TUBB8, MANSC4, NOAZFP, PABPC1L2B, DMP1, LDB3, CMTM5, RAX, SPIN4, EDN3,
TAS2R60, TNFRSF6B, ATOSA, DNAJC19, ANGPTL3, MAB21L3, ASZ1

Silenced gene: PPP1R16B
